Gene set: BD 1008
Species: Homo sapiens
Database: Enrichr library Proteomics Drug Atlas 2023
Set type: proteins whose abundance changes after treatment with a compound
Resource: https://www.nature.com/articles/s41587-022-01539-0

Up-regulated or higher (145):
ABCB4, ACD, AKIRIN2, AKT1S1, ANP32A, ANP32E, ANTXR1, APOB, ARFGEF3, ARHGAP22, ATG3, ATP5IF1, ATXN1, ATXN3, BAG3, BHLHE40, BLOC1S3, BORCS7, C2CD3, CALM2, CALU, CD2BP2, CD63, CDA, CELSR2,
CELSR3, CEP63, CKS2, CLTA, CMC2, CSTF2, CSTF2T, CTSL, CYB5B, CYBA, CYP24A1, DAP, DBNL, DCTN2, DDAH2, DNAH6, DOHH, EID2, EIF3C, ENO1, EPS15, ERICH5, FAM177A1, FAN1, FDFT1,
FDX1, GCSH, GINS3, GINS4, GLO1, GLRX5, H1-0, HEBP2, HINT2, HIPK1, HPCAL4, ICAM1, IDI1, IFI30, IFITM3, IGBP1, INPP5J, IRGQ, KDM5B, KHSRP, KMT2B, MBP, MIEN1, MPHOSPH9, MYH2,
MYH4, MYH7B, MYL6, MYL6B, NASP, NES, NFKBIE, NFYB, NLGN2, NRBF2, NSFL1C, NUP62, OSTF1, PAFAH1B2, PAIP2, PBDC1, PDE5A, PEX5, PITPNM1, PNPO, PPP1R2, PSAP, PTMA, PTMS, PTPN18,
PTTG1IP, RABEP1, RABEP2, RABIF, RAD23B, RBBP4, RCN1, RCN2, RNASEH2C, RNASET2, RWDD1, SET, SETD9, SF3B4, SFN, SGTB, SLC71A2, SOD1, SPTA1, STAM, STMN1, STMN2, SUGCT, SYAP1, SYDE2,
TANK, TGFB1I1, TIMP2, TJAP1, TMEM248, TNNC2, TPM2, TPM3, TPM4, TTC1, TTLL4, TTN, UBAP1, VSNL1, WTAP, ZBTB4, ZFAT, ZNF428, ZNF483, ZYX

Down-regulated or lower (143):
- ACTR3B (actin related protein 3B)
- ADCY5 (adenylate cyclase 5)
- AGPAT4 (1-acylglycerol-3-phosphate O-acyltransferase 4)
- ALS2CL (ALS2 C-terminal like)
- ANTKMT (adenine nucleotide translocase lysine methyltransferase)
- APOE (apolipoprotein E)
- ASAH1 (N-acylsphingosine amidohydrolase 1)
- ASNSD1 (asparagine synthetase domain containing 1)
- ATL1 (atlastin GTPase 1)
- BAIAP2 (BAR/IMD domain containing adaptor protein 2)
- BLOC1S6 (biogenesis of lysosomal organelles complex 1 subunit 6)
- BTBD3 (BTB domain containing 3)
- BTBD9 (BTB domain containing 9)
- CBR1 (carbonyl reductase 1)
- CCAR2 (cell cycle and apoptosis regulator 2)
- CCDC158 (coiled-coil domain containing 158)
- CCDC25 (coiled-coil domain containing 25)
- CCDC77 (coiled-coil domain containing 77)
- CCDC85B (coiled-coil domain containing 85B)
- CCNQ (cyclin Q)
- CENPO (centromere protein O)
- CERCAM (cerebral endothelial cell adhesion molecule)
- CFAP410 (cilia and flagella associated protein 410)
- CHSY1 (chondroitin sulfate synthase 1)
- CKM (creatine kinase, M-type)
- CLK1 (CDC like kinase 1)
- CLN5 (CLN5 lysosomal BMP synthase)
- COMTD1 (catechol-O-methyltransferase domain containing 1)
- CRPPA (CDP-L-ribitol pyrophosphorylase A)
- CSGALNACT2 (chondroitin sulfate N-acetylgalactosaminyltransferase 2)
- DAGLB (diacylglycerol lipase beta)
- DGAT1 (diacylglycerol O-acyltransferase 1)
- DGKD (diacylglycerol kinase delta)
- DKK1 (dickkopf Wnt signaling pathway inhibitor 1)
- DNLZ (DNL-type zinc finger)
- EEF1A1 (eukaryotic translation elongation factor 1 alpha 1)
- EFCAB14 (EF-hand calcium binding domain 14)
- EIF2B4 (eukaryotic translation initiation factor 2B subunit delta)
- ELMO1 (engulfment and cell motility 1)
- EOGT (EGF domain specific O-linked N-acetylglucosamine transferase)
- ERCC6 (ERCC excision repair 6, chromatin remodeling factor)
- F2 (coagulation factor II, thrombin)
- F5 (coagulation factor V)
- FAM13A (family with sequence similarity 13 member A)
- FCF1 (FCF1 rRNA-processing protein)
- FGB (fibrinogen beta chain)
- FN1 (fibronectin 1)
- FRRS1 (ferric chelate reductase 1)
- GINM1 (glycosylated integral membrane protein 1)
- GLT8D1 (glycosyltransferase 8 domain containing 1)
- GOLGA4 (golgin A4)
- GRHL1 (grainyhead like transcription factor 1)
- GSTA1 (glutathione S-transferase alpha 1)
- GTF3A (general transcription factor IIIA)
- H3C1 (H3 clustered histone 1)
- HBA1 (hemoglobin subunit alpha 1)
- HHEX (hematopoietically expressed homeobox)
- HM13 (histocompatibility minor 13)
- HSPA14 (heat shock protein family A (Hsp70) member 14)
- IL17RA (interleukin 17 receptor A)
- KCTD2 (potassium channel tetramerization domain containing 2)
- KLHDC8B (kelch domain containing 8B)
- KLHL24 (kelch like family member 24)
- LRRC45 (leucine rich repeat containing 45)
- LRRK2 (leucine rich repeat kinase 2)
- LZTR1 (leucine zipper like post translational regulator 1)
- MANEAL (mannosidase endo-alpha like)
- MFGE8 (milk fat globule EGF and factor V/VIII domain containing)
- MIPOL1 (mirror-image polydactyly 1)
- MTF1 (metal regulatory transcription factor 1)
- NAAA (N-acylethanolamine acid amidase)
- NACC2 (NACC family member 2)
- NFKBIL1 (NFKB inhibitor like 1)
- NIPA2 (NIPA magnesium transporter 2)
- PAQR7 (progestin and adipoQ receptor family member 7)
- PCMTD1 (protein-L-isoaspartate (D-aspartate) O-methyltransferase domain containing 1)
- PDGFC (platelet derived growth factor C)
- PEX6 (peroxisomal biogenesis factor 6)
- PLCB1 (phospholipase C beta 1)
- PLEKHJ1 (pleckstrin homology domain containing J1)
- PLK4 (polo like kinase 4)
- PLXNB1 (plexin B1)
- POC5 (POC5 centriolar protein)
- POP5 (POP5 ribonuclease P/MRP subunit)
- PPARD (peroxisome proliferator activated receptor delta)
- PPT1 (palmitoyl-protein thioesterase 1)
- PRG4 (proteoglycan 4)
- PRKAG1 (protein kinase AMP-activated non-catalytic subunit gamma 1)
- PRR3 (proline rich 3)
- RBMS1 (RNA binding motif single stranded interacting protein 1)
- RHBDD2 (rhomboid domain containing 2)
- RHOD (ras homolog family member D)
- RNF13 (ring finger protein 13)
- RNF139 (ring finger protein 139)
- RRAGB (Ras related GTP binding B)
- SBSN (suprabasin)
- SCNM1 (sodium channel modifier 1)
- SERPINB8 (serpin family B member 8)
- SIKE1 (suppressor of IKBKE 1)
- SLC22A23 (solute carrier family 22 member 23)
- SLC33A1 (solute carrier family 33 member 1)
- SLC43A2 (solute carrier family 43 member 2)
- SLC66A2 (solute carrier family 66 member 2)
- SMARCD3 (SWI/SNF related BAF chromatin remodeling complex subunit D3)
- SMPD1 (sphingomyelin phosphodiesterase 1)
- SNAP91 (synaptosome associated protein 91)
- SNX13 (sorting nexin 13)
- SPHK2 (sphingosine kinase 2)
- SPPL2A (signal peptide peptidase like 2A)
- SULF2 (sulfatase 2)
- SUPT4H1 (SPT4 homolog, DSIF elongation factor subunit)
- SYNGAP1 (synaptic Ras GTPase activating protein 1)
- TASP1 (taspase 1)
- TFCP2L1 (transcription factor CP2 like 1)
- THBS1 (thrombospondin 1)
- TIMM9 (translocase of inner mitochondrial membrane 9)
- TIMP3 (TIMP metallopeptidase inhibitor 3)
- TK2 (thymidine kinase 2)
- TMEM147 (transmembrane protein 147)
- TMOD2 (tropomodulin 2)
- TNFRSF1A (TNF receptor superfamily member 1A)
- TNNI3 (troponin I3, cardiac type)
- TOB2 (transducer of ERBB2, 2)
- TP53 (tumor protein p53)
- TREX1 (three prime repair exonuclease 1)
- TRIM23 (tripartite motif containing 23)
- TSPAN14 (tetraspanin 14)
- TTLL7 (tubulin tyrosine ligase like 7)
- TUBAL3 (tubulin alpha like 3)
- TYW2 (tRNA wybutosine-synthesizing protein 2)
- UNC5B (unc-5 netrin receptor B)
- VMA21 (vacuolar ATPase assembly factor VMA21)
- VTN (vitronectin)
- WASF3 (WASP family member 3)
- WDR53 (WD repeat domain 53)
- WDR83 (WD repeat domain 83)
- WNT10B (Wnt family member 10B)
- ZDHHC6 (zDHHC palmitoyltransferase 6)
- ZDHHC8 (zDHHC palmitoyltransferase 8)
- ZNF12 (zinc finger protein 12)
- ZNF22 (zinc finger protein 22)
- ZNF277 (zinc finger protein 277)
- ZNF799 (zinc finger protein 799)
